# Dnmt1 Pv-Positive Month 18 GSE145025 1

Organism: Mus musculus
Source: Enrichr library RNAseq Automatic GEO Signatures Mouse
Set type: genes differentially expressed between conditions of a GEO RNA-seq study

Up-regulated or higher (250):
Zfp975, Tnfrsf11a, Greb1l, Hoxc9, Brd3, Kcnj5, Zfp976, S1pr3, Gimap8, Ermap, Proser3, Bmp3, Ptpn22, Mpp7, Ttpa, Cfap300, Cd3d, Gm14444, Ppil6, Emilin1, Slco4a1, Itgad, Il5ra, Serpinb9, Glrx2,
Scmh1, Gm10295, Gm42715, AC168977.1, Chrnd, Gm15515, Tmprss11b, Enpep, Zbtb43, Fam229b, Zfp92, Art3, Zan, Samd5, GM17258, Raph1, Cntf, Col4a3, Lrrc74b, Abcc9, Gm13535, Or5m11d-ps1, Gm13517, Nexn, Gm13369,
Or52a24, Tns4, Ces2b, Gstt3, Atp2a3, Fmo5, Cxcl5, Pla2r1, Perp, Odad4, Gadl1, Sh3bgr, Ccl25, Prokr2, Itih5, Ndufb2, Cd200r3, Samhd1, Hypk, Cimip5, Slc6a20a, Ly75, Gm9930, Gm10136, Pomc,
Prl, Ncapg, Mob1b, Ano1, Pakap, Trim12c, Tmprss11a, Slc60a1, Anks4b, Gm10608, Zfp945, Zic1, Herc6, Pik3r5, Tmlhe, Lef1, Rbms1, Ankef1, GM10038, Lhfpl4, Gm15604, Chst3, Ube2l6, Aldh8a1, Gm7815,
Gm8502, Itga4, Cdc14b, Cd40, Dkk1, Ackr5, BC094916, Glra3, GM21798, Tspan18, Cd1d1, Slfn9, Gprc5c, Hspbap1, Muc13, Ly6g6c, Gm20589, Mthfd2l, Haus8, RP23-154H18.2, Esr2, Tbx18, Slc25a48, Ggt1, 6030445D17Rik,
Tfpi, Gm3617, Mndal, Vmn1r65, Rilpl2, Ednra, Chrnb3, Rspo1, Dlec1, Sp100, Rps15a-ps5, Rpgrip1, Slc2a2, Cpne9, Adap2, Lpl, Cyp11b1, P2ry14, Il1rapl2, Veph1, Caps2, RP24-560O24.2, Dscc1, 1700109H08Rik, Ovgp1,
Cpne5, Gm29288, Gm9938, Dnal1, Gm17838, Myo1b, Gm15185, Igf2, Wdr19, Casq2, Ifi208, Ppp4r1l-ps, Cmya5, Cfap45, Ebf1, Slc26a3, Slc10a2, Kcnj8, N4bp2l1, Irf2, Ankrd34c, Nid1, Six3, Dnah7c, Cald1,
Pald1, Slc26a9, Ms4a7, Pla1a, Hmga2, Fzd6, Gpr174, Blnk, Slc31a1, Cxcl3, Cfap61, Gjc1, Itga1, Gm17409, Ttc39a, Ifi203, Cenpi, Tigit, Ace2, Gpc3, Gm17509, Samd13, Klf8, Slc22a8, Mrap2,
Vmn2r29, Nnt, Snai2, Hdc, Arhgap29, Armc2, Tbx3, Grb10, Pirt, Aqp3, Mbnl3, Arhgap42, Myo1g, Diaph3, Gm4849, Slc9b2, Vmn1r61, Ggt5, Anpep, Cd300a, Optc, Rxfp1, Osmr, Pou1f1, Chrna1,
Naalad2, Pclaf, Kit, Ildr1, Cyyr1, Chrnb4, Ddo, Gm14917, Zfp663, Atp13a5, GM21962, Ecm2, Epb42, Atp10d, Mtfr2, Rpl27rt, Trpc3, Pnpla2, Gm4841, Stoml3, Cd27, Gm16523, Tpmt, E030030I06Rik, Il1rl2

Down-regulated or lower (250):
6430548M08Rik, Abhd2, Acan, Angptl6, Ap3m2, Arhgef3, Armh4, Atp5f1c, Atp5me, Atp5mg, Atp5po, Atraid, Aurkaip1, B3gnt7, B9d1, Bag1, Brinp1, Btbd6, C1ql3, Cacng4, Cacng5, Calr, Cav1, Ccm2, Cct5,
Cd83, Chl1, Chrna4, Cntn1, Cntn4, Cntn6, Col5a3, Commd5, Coxfa4, Cpne8, Creld2, Cry1, Cuta, D630036H23Rik, Ddah2, Ddost, Ddx25, Dll1, Dll3, Dmac1, Dnajb11, Dscam, Dscaml1, Dync1i1, Eci1,
Edf1, Efs, Ehd3, Eif3i, Elof1, Emid1, Entpd4, Eps8l1, Ercc1, Ethe1, Fabp3, Fam117a, Fam3c, Fam89a, Fbn2, Fdxr, Fgf7, Fkbp3, Flywch1, Fmo1, Fstl5, Gdpd5, Gipc1, Gm10123, Gm10275,
Gm10356, Gm10557, GM10718, GM10800, Gm11223, GM11518, Gm13092, Gm13772, Gm16867, GM20388, Gm2223, Gm2423, Gm2a, Gm4459, Gm5537, Gm5776, Gm6485, Gm6863, Gm8741, Gm9726, Gpr17, Gpr176, Gpr75, Gps1, Gria4,
Grik3, Gucy2f, H2bc26, Hexa, Hspa5, Hyou1, Ier3, Itga9, Kat5, Kcnh8, Lad1, Lhfpl3, Lingo3, Lrp11, Lrrn3, Manf, Map2k1, Map3k1, Matn4, Megf11, Mid1-ps1, Mmp2, Mrpl30, Mrps7, Myt1,
Naxe, Ndufa13, Ndufa6, Ndufb10, Ndufb4c, Ndufc2, Ndufs8, Ndufv1, Nectin4, Neu4, Ngdn, Nme2, Nudt9, Nxph1, Nxt1, Ogfod2, Pagr1a, Pbx3, Pcdh15, Pcdha4, Pcdhb2, Pcdhb9, Pdgfra, Pdia6, Pdzrn4,
Pef1, Pfdn5, Pgp, Phax, Phb1, Pja1, Pmel, Polr2d, Polr2g, Ppan, Ppfibp1, Ppib, Ppp1r13l, Ppp4r4, Prss53, Psmb6, Psme2, Ptpre, Qpct, Ranbp1, Rbpjl, Rcan1, Riox1, Rnase4, RP23-325D10.3,
RP24-267I21.3, Rpl26, Rpl3, Rpl35, Rpl35rt, Rpl36al, Rpl37, Rpl37a, Rpl37rt, Rpl8, Rpl9, Rps14, Rps7-ps3, Rrp36, Rrp7a, Ruvbl2, S100a1, S100a13, Samm50, Scel, Scml2, Sec61b, Sema3e, Sema5b, Sez6l,
Sgcd, Sh3bp4, Shc4, Slc25a11, Slc35b1, Slc35f1, Slc39a1, Slitrk3, Snrnp40, Snrpb, Sntg1, Snx22, Sorcs3, Srxn1, Ssc4d, Ssr2, Stip1, Stk32a, Syt3, Tamalin, Tcea1-ps1, Timm13, Tle6, Tmem132e, Tmem208,
Tmem255b, Tmem59l, Tnr, Trafd1, Trappc6a, Trim67, Trir, Tspan3, Ttr, Tuba1b, Txndc15, Txnrd1, Ufc1, Uqcc2, Uqcr11, Uqcrh, Usp39, Vcan, Vipas39, Vwa1, Vxn, Xbp1, Xlr3b, Zfp608, Zswim7

Study: GSE145025
